Gene list: JTE-013
Species: Homo sapiens
Database: Enrichr library LINCS L1000 Chem Pert Consensus Sigs
Set type: genes differentially expressed after treatment with a drug or compound
Resource: https://maayanlab.cloud/sigcom-lincs/#/Download

Up-regulated or higher (246):
NUPR1, TPD52L1, EPS8, RBBP4, LEFTY1, PAN2, REG1A, ARMCX2, SV2B, COPG1, GOLIM4, CST3, SDC2, OLFM1, DDAH1, MUC13, PPARG, DCTN2, IGFBP5, MDFIC, EDN3, DNAJC6, MXRA8, CLTB, PFKFB3,
NTS, ABCC3, LAP3, PNPLA2, PCDH9, GALC, PITX1, THBS2, MYB, ATP10B, LMCD1, SNRNP40, GPD1L, NUTF2, PGF, PLCB4, CDH5, A2M, GNAS, PRSS3, UGP2, TUBB6, RIMS3, TESC, FLT1,
STMN2, FA2H, TST, MAF, NAV2, NETO2, LGALS4, HNRNPA1, MMP12, RAB40B, LHFPL2, SERPINB9, GJA1, FKBP10, PJA1, MXRA5, RRP8, GJA4, KLF4, CHMP4A, KYNU, ZMYND8, RNF167, LXN, R3HDM2,
DCK, PLXNC1, ELP1, CYP26A1, GCNT3, TMEM45A, MT2A, FRYL, EREG, SERPINB5, SH3GLB1, TGFBI, STT3A, AKR1B10, CDC42SE1, EPS8L3, CPE, PLIN2, MAPK13, LAMP5, NMU, OPN3, CEACAM5, ADGRF5, HEY1,
EIF2S3, HILPDA, MAP1B, VSNL1, ATP6V1D, CCNB1, TSPAN7, NTRK2, POLR2I, GAL, AKR1C2, GPX3, FCGBP, METTL1, INA, PIP4K2C, UCHL1, C2CD2, TP53I3, TMT1A, PDE10A, KCNJ2, GREM1, TGM2, CDKN2C,
NPTX2, ASPH, THBD, TSPAN31, GPX2, ICAM2, CA12, NEBL, CXCL12, SIRPA, TFF1, CEPT1, MUC5AC, QPCT, GCLC, WNT5A, CBX5, MYC, PCBP2, BEX1, SPINK4, S100A8, ARHGAP32, PCSK6, TNFRSF11B,
ALDH3A1, DEPTOR, PSD3, FAM171A1, RNF128, ACAA2, HNRNPL, CDKN1C, RELN, ALDH2, OXA1L, TFF2, HEPH, ADCY1, SERPINA1, GRIA2, ARNT2, TCN1, ZNF536, LIMCH1, HSPG2, IGLL1, RREB1, FAM114A1, TPBG,
PLAAT3, GSTZ1, PPA2, MED28, EIF1B, KLHL9, CADPS2, PLEK2, COLEC12, SERPINB1, PRKAR2B, TFF3, RAPGEF5, CTNNB1, PLS3, CASP2, ABCC1, TRH, HNRNPH1, DUOX2, CEACAM6, OLFM4, EIF5, NID2, LAMB1,
NCAM1, CCND2, HK2, CDH17, AP2B1, CD40, DLK1, SQOR, EFNA5, CTSE, CD38, IGSF1, BID, TG, IL6, TIMP3, GPA33, ITFG1, SCG5, EIF3F, CXCL8, ZFHX4, IPO13, JCAD, CD200,
SLC75A1, PMP22, MUC2, FCER1G, FUT8, HIRA, AKR1C3, EEF1A2, CRABP1, EIF5A, P3H2, NEFM, ZC3H4, AKR1C1, ZNF423, STC2, MET, HTATIP2, DIAPH2, DNAJC12, RSL24D1

Down-regulated or lower (244):
ABCC4, ABHD2, ACSL3, ACTG2, ADH5, ADRB2, AKAP8L, AKIRIN1, ALDH1A3, AMACR, ANXA6, AOX1, APOD, AQP3, ARPC5L, ASB9, ASCL1, ASRGL1, ATAD2, ATF3, ATP2B4, ATP6AP1, ATP6V1B2, ATP6V1G1, BAD,
BAG2, BCAM, BCAP31, BCAT1, BCHE, C7, CAPN2, CASP7, CBX1, CCDC6, CCDC86, CCL5, CCN2, CCR7, CD2, CD3D, CD52, CD59, CD82, CD9, CDC42EP4, CDS1, CETN2, CGA, CKB,
CKS2, CLDN10, CLDN8, CLGN, CLU, CMC2, COL4A5, CORO1A, CPM, CRIP2, CRISP3, CRK, CRY1, CSRP1, CSRP2, CTSV, CXCL13, CYB5R1, DAPK1, DEFB1, DES, DHCR7, DHRS2, DNAJC9, DPP4,
EMX2, ENO1, EPCAM, EPN2, ERO1B, FAM3C, FBXO21, FEN1, FHOD3, FLNA, FLRT3, FNBP1, FOLR1, FPGS, GAS1, GPM6B, GREB1, GUCY1A1, GZMA, HERC5, HMG20B, HMGCS1, HOPX, HOXB2, HOXC10,
HSD17B7, HSF2, IDI1, IER2, IFIT1, IFT25, IGFBP2, IKZF1, IL1RAP, IL32, IL6R, IL7R, IRAK1, ISG15, ITK, JPT1, KHDRBS3, KL, KLF10, KLK10, KLK11, KLK2, KLK3, KLK8, KRT14,
KRT23, LAGE3, LAMP3, LAPTM4B, LCP1, LGMN, LPCAT1, LRIG1, LTBP1, LY96, LYPD1, MAGEA3, MAGEA4, MAGEA6, MAGT1, MAOB, MEIS1, MEIS2, MICB, MKRN1, MME, MMP7, MPPED2, MRPS16, MSLN,
MSMB, MTCH1, MUC16, MYBL1, MYBPC1, MYL9, NADK, NDUFA6, NDUFA8, NDUFB7, NFATC3, NKX3-1, NOTCH2NLA, NPL, NR4A1, NSDHL, NTAN1, NUCB1, NUSAP1, NXN, OBSL1, ODC1, ORC5, OSR2, P4HTM,
PACSIN2, PAGE4, PBX3, PERP, PHKA1, PLEKHS1, PPP2R5E, PRPF4, PSAP, PSMD2, QPRT, RAB11FIP1, RAD9A, RBM38, RESF1, RETREG3, RFTN1, RGS1, RRAGD, RRM2, RRS1, RUNX1, SCGB1A1, SCGB2A1, SCRG1,
SDF4, SERHL2, SERPINA5, SGK1, SGPL1, SGPP1, SLC15A2, SLC1A1, SLC27A3, SLC35E1, SMC5, SOD2, SST, ST6GALNAC2, ST6GALNAC5, STIP1, STX3, SVIL, TACC1, TACSTD2, TAGLN, TARP, TASP1, TBC1D8, TCF21,
TFAP2C, TJP2, TMEM100, TMEM97, TMPRSS2, TNIP1, TPM2, TRAPPC3, TRIM38, TSPAN12, TUBB4B, TYRP1, UBR7, VPS13A, WLS, WSB1, WT1, ZBBX, ZWINT
